Set: PF-00562151-00-6863
Species: Homo sapiens
Database: Harmonizome dataset CMAP Signatures of Differentially Expressed Genes for Small Molecules
Set type: small molecule perturbation
Association: gene-small molecule associations by differential expression of gene following small molecule perturbation
Measurement: gene expression by microarray

Increased expression (99):
PKP3 CISH CA9 TMEM209 FGF18 IL20RA JHY PPIA KCNN1 FZD7 APOL6 ADGRB2 MOB3B GGA2 NPEPL1 BCAM NFX1 PLCB3 BCL2L1 RBM48 PRR5 PRKAR1B MED18 GPR3 PTK2B
DBNDD1 ZNF174 FBXO38 IL23A LRP6 DNAJA4 FHL1 KCNJ8 RDX ZNF552 TFDP1 BTG2 SEL1L CBLC FAM53B CDC40 OGFR IGF1R MFGE8 LMF1 TDRD3 DDX11 PMS2P2 IFIT5 ITCH
INPP4A ABCB9 OR7E47P BICD1 SH2B1 RCAN3 CWH43 KCNS1 SEMA4F MBTPS1 SPINK5 TMOD3 HLCS PPP2R3A LIPE PRICKLE3 ACAD10 ELP1 HDAC5 MAP3K13 CLN5 MAPK7 E2F4 MTA1 BORCS6
TAF1 LPAR6 CDC14A TAGLN3 RBFOX2 PEX26 MMP13 FGFR1 CDK3 OAS2 AP4S1 CRK ERAP2 SBF1 FOXG1 ZNF37BP SARM1 ALAD GPATCH2L CEP68 IL15RA TUBA3C MAPKAPK2 CIAO3

Decreased expression (98):
HOXC11, BACH2, TRPV6, A1CF, TEDC2, S100A3, RBFOX1, RORC, AP1G2, CDK20, GNG3, KLHL25, SPINK1, FOXC1, OSGIN1, PNPLA3, TNFRSF13B, KIF13A, ZNF665, CTF1, FGL1, POMT2, TM4SF5, OSMR, ZNF219,
CAPN15, H1-3, SLC5A1, MEOX1, NKX3-2, TAF13, ZNF747, STUM, TMPRSS6, ARID3A, ACKR3, ACOT8, KRT4, ELAPOR1, TAF15, TAF4B, PALM, ABCA11P, CTSK, FAM120C, ADAMTS1, RASAL2, LMNB1, SPTBN2, CNPY4,
CD300C, ZFP69B, PCOTH, FAM186A, TESPA1, RWDD2A, MYLK, AVPR1B, RNPEPL1, DNMBP, CCNE1, HTR1E, CEP295, ESRP2, ZNF205, PHOX2B, TTLL7, ATAD5, ADAP2, WDR4, GUCA1B, SERPINI1, SCN1B, LINC00260, SEMA4D,
KLK1, PIN1P1, NEK11, DPH2, ATP4B, YIF1B, LY6G5C, SETD1A, MRM1, ADAMTS20, SYT17, TAGLN, ATXN2, TMEM212, CTRC, PAQR5, SLC67A1-AS, RAB11FIP5, CFAP44, SLC2A8, CYP27A1, C8B, TASL
